Gene list: Atazanavir (sulfate)_AsPC-1
Species: Homo sapiens
Database: Harmonizome dataset Tahoe Therapeutics Tahoe 100M Perturbation Atlas
Description: Atazanavir (sulfate) perturbation in AsPC-1 cell line (Tahoe Therapeutics)
Set type: drug perturbation
Association: gene-drug perturbation associations by differential expression of gene following drug perturbation
Measurement: gene expression by RNA-seq

Increased expression (100):
- SMURF1 (SMAD specific E3 ubiquitin protein ligase 1)
- LAMB3 (laminin subunit beta 3)
- FLNB (filamin B)
- PABPC1 (poly(A) binding protein cytoplasmic 1)
- RABGEF1 (RAB guanine nucleotide exchange factor 1)
- DHRS9 (dehydrogenase/reductase 9)
- IGFBP3 (insulin like growth factor binding protein 3)
- F3 (coagulation factor III, tissue factor)
- ARPC1B (actin related protein 2/3 complex subunit 1B)
- KLK10 (kallikrein related peptidase 10)
- MAP4K4 (mitogen-activated protein kinase kinase kinase kinase 4)
- SACK1A (scaffolding CK1 anchoring protein A)
- ITPRID2 (ITPR interacting domain containing 2)
- LAMC2 (laminin subunit gamma 2)
- ITGB1 (integrin subunit beta 1)
- MCL1 (MCL1 apoptosis regulator, BCL2 family member)
- ACTN4 (actinin alpha 4)
- ARPC1A (actin related protein 2/3 complex subunit 1A)
- BAIAP2L1 (BAR/IMD domain containing adaptor protein 2 like 1)
- HERC4 (HECT and RLD domain containing E3 ubiquitin protein ligase 4)
- ATP2B4 (ATPase plasma membrane Ca2+ transporting 4)
- PTPN12 (protein tyrosine phosphatase non-receptor type 12)
- MXD1 (MAX dimerization protein 1)
- CALM2 (calmodulin 2)
- ERRFI1 (ERBB receptor feedback inhibitor 1)
- PARD3 (par-3 family cell polarity regulator)
- GPRC5A (G protein-coupled receptor class C group 5 member A)
- MUC17 (mucin 17, cell surface associated)
- MBOAT2 (membrane bound glycerophospholipid O-acyltransferase 2)
- RAB7A (RAB7A, member RAS oncogene family)
- TJP1 (tight junction protein 1)
- CAPRIN2 (caprin family member 2)
- VCL (vinculin)
- TSC22D2 (TSC22 domain family member 2)
- UBC (ubiquitin C)
- PLAUR (plasminogen activator, urokinase receptor)
- RASAL2 (RAS protein activator like 2)
- MSN (moesin)
- RCOR1 (REST corepressor 1)
- SMC3 (structural maintenance of chromosomes 3)
- UPP1 (uridine phosphorylase 1)
- PDXDC1 (pyridoxal dependent decarboxylase domain containing 1)
- ZSWIM6 (zinc finger SWIM-type containing 6)
- RALGPS2 (Ral GEF with PH domain and SH3 binding motif 2)
- DIAPH1 (diaphanous related formin 1)
- FTH1 (ferritin heavy chain 1)
- AKAP13 (A-kinase anchoring protein 13)
- APLP2 (amyloid beta precursor like protein 2)
- ATP2B1 (ATPase plasma membrane Ca2+ transporting 1)
- UBE2H (ubiquitin conjugating enzyme E2 H)
- CD59 (CD59 molecule (CD59 blood group))
- KCNK1 (potassium two pore domain channel subfamily K member 1)
- ABTB2 (ankyrin repeat and BTB domain containing 2)
- ARPC2 (actin related protein 2/3 complex subunit 2)
- PICALM (phosphatidylinositol binding clathrin assembly protein)
- CEACAM1 (CEA cell adhesion molecule 1)
- MYH9 (myosin heavy chain 9)
- SRRM2 (serine/arginine repetitive matrix 2)
- MARK3 (microtubule affinity regulating kinase 3)
- MPRIP (myosin phosphatase Rho interacting protein)
- BIRC6 (baculoviral IAP repeat containing 6)
- RALA (RAS like proto-oncogene A)
- PRRC2C (proline rich coiled-coil 2C)
- ITGA2 (integrin subunit alpha 2)
- SLMAP (sarcolemma associated protein)
- OXSR1 (oxidative stress responsive kinase 1)
- CORO1C (coronin 1C)
- BMAL2 (basic helix-loop-helix ARNT like 2)
- VEZT (vezatin, adherens junctions transmembrane protein)
- SEPTIN10 (septin 10)
- PIP4K2A (phosphatidylinositol-5-phosphate 4-kinase type 2 alpha)
- FAM3C (FAM3 metabolism regulating signaling molecule C)
- UBE2R2 (ubiquitin conjugating enzyme E2 R2)
- SREK1IP1 (SREK1 interacting protein 1)
- BCAR3 (BCAR3 adaptor protein, NSP family member)
- FGD4 (FYVE, RhoGEF and PH domain containing 4)
- SNX9 (sorting nexin 9)
- TMEM41B (transmembrane protein 41B)
- ARHGAP42 (Rho GTPase activating protein 42)
- ARF4 (ARF GTPase 4)
- FOXO3 (forkhead box O3)
- PTPRF (protein tyrosine phosphatase receptor type F)
- LRRFIP1 (LRR binding FLII interacting protein 1)
- RTN4 (reticulon 4)
- BNIP3L (BCL2 interacting protein 3 like)
- TM4SF1 (transmembrane 4 L six family member 1)
- NPC1 (NPC intracellular cholesterol transporter 1)
- RIOK3 (RIO kinase 3)
- RAB1A (RAB1A, member RAS oncogene family)
- RAB6A (RAB6A, member RAS oncogene family)
- B2M (beta-2-microglobulin)
- CTNND1 (catenin delta 1)
- PPARD (peroxisome proliferator activated receptor delta)
- GOLGA4 (golgin A4)
- TMBIM1 (transmembrane BAX inhibitor motif containing 1)
- CSNK1A1 (casein kinase 1 alpha 1)
- KIRREL1 (kirre like nephrin family adhesion molecule 1)
- SLC2A1 (solute carrier family 2 member 1)
- PPP1R15A (protein phosphatase 1 regulatory subunit 15A)
- ADAM9 (ADAM metallopeptidase domain 9)

Decreased expression (100):
VCAN, TMSB10, S100A10, GAPDH, SQSTM1, AHNAK, PDE4D, NDRG1, DSG2, MYOF, ASPH, PTMA, EFNA5, RPS2, PRELID2, RPS3, SPTBN1, YWHAZ, MAML2, ZBTB20, ARL6IP1, MATR3, ERC2, HSPA5, LOC112694756,
NAMPT, NALF1, RABGAP1L, PTPRR, SMAD3, PARP14, SAMD9, ARHGAP26, PARP8, MBNL2, STAT1, NT5C3A, SERPINE2, RPS12, IER3, RIN2, ARHGAP12, HPCAL1, POTEF, SLC5A3, EHBP1, ANLN, PLAC8, SPATS2L, SLC20A1,
ANXA2, LGALS3, FNDC3B, DDX60, NEK7, RIGI, RPL12, ANXA4, DDX60L, UACA, HSP90AB1, TMEM123, UBR5, SLC35F3, KCNQ3, MBD5, SEMA4B, DST, PKM, ATXN1, G3BP2, SERTAD2, HSPA8, STAU1, FAT1,
DIAPH2, KRT19, SLC41A2, TOP1, ZEB1, RPS23, TARS1, RPS8, PRKG1, UBE2I, PNRC1, SDC4, HMGA2, ZFR, BRWD3, HSPD1, PON2, PCBP2, KDM3A, TANC1, VPS26A, ITGB4, IL1RAPL1, PRAG1, TGFBR2
